0175029-0000-7392
Homo sapiens, Harmonizome dataset CMAP Signatures of Differentially Expressed Genes for Small Molecules

Set type: small molecule perturbation
Association: gene-small molecule associations by differential expression of gene following small molecule perturbation
Measurement: gene expression by microarray

Increased expression (100):
- ABCA3 (ATP binding cassette subfamily A member 3)
- ABCF2 (ATP binding cassette subfamily F member 2)
- ADGRL1 (adhesion G protein-coupled receptor L1)
- AGO4 (argonaute RISC component 4)
- AKR1C2 (aldo-keto reductase family 1 member C2)
- AMFR (autocrine motility factor receptor)
- ARL14 (ARF like GTPase 14)
- ATP2C1 (ATPase secretory pathway Ca2+ transporting 1)
- ATPAF2 (ATP synthase mitochondrial F1 complex assembly factor 2)
- ATXN2L (ataxin 2 like)
- BBC3 (BCL2 binding component 3)
- CABIN1 (calcineurin binding protein 1)
- CASP8 (caspase 8)
- CCDC88C (coiled-coil and HOOK domain protein 88C)
- CCNT2 (cyclin T2)
- CLDN11 (claudin 11)
- CLDN15 (claudin 15)
- CLSTN3 (calsyntenin 3)
- CNNM1 (cyclin and CBS domain divalent metal cation transport mediator 1)
- CNOT4 (CCR4-NOT transcription complex subunit 4)
- CRY2 (cryptochrome circadian regulator 2)
- CSRNP3 (cysteine and serine rich nuclear protein 3)
- CTH (cystathionine gamma-lyase)
- DDIT4 (DNA damage inducible transcript 4)
- DPF1 (double PHD fingers 1)
- EED (embryonic ectoderm development)
- EFNA3 (ephrin A3)
- ELK4 (ETS transcription factor ELK4)
- EMC3 (ER membrane protein complex subunit 3)
- EML3 (EMAP like 3)
- EN1 (engrailed homeobox 1)
- ETV5 (ETS variant transcription factor 5)
- FAM120C (family with sequence similarity 120 member C)
- FBN2 (fibrillin 2)
- FBXL15 (F-box and leucine rich repeat protein 15)
- FBXW7 (F-box and WD repeat domain containing 7)
- G3BP1 (G3BP stress granule assembly factor 1)
- GGA2 (golgi associated, gamma adaptin ear containing, ARF binding protein 2)
- GRK2 (G protein-coupled receptor kinase 2)
- HNRNPD (heterogeneous nuclear ribonucleoprotein D)
- IL1RN (interleukin 1 receptor antagonist)
- IL22 (interleukin 22)
- KCNAB2 (potassium voltage-gated channel subfamily A regulatory beta subunit 2)
- KCNMA1 (potassium calcium-activated channel subfamily M alpha 1)
- KCNS1 (potassium voltage-gated channel modifier subfamily S member 1)
- KMT5A (lysine methyltransferase 5A)
- LARP6 (La ribonucleoprotein 6, translational regulator)
- LEF1 (lymphoid enhancer binding factor 1)
- MINDY2 (MINDY lysine 48 deubiquitinase 2)
- MPZL1 (myelin protein zero like 1)
- N4BP2L2 (NEDD4 binding protein 2 like 2)
- OAZ2 (ornithine decarboxylase antizyme 2)
- PALMD (palmdelphin)
- PAX9 (paired box 9)
- PCM1 (pericentriolar material 1)
- PHF20 (PHD finger protein 20)
- PIK3CB (phosphatidylinositol-4,5-bisphosphate 3-kinase catalytic subunit beta)
- PKP4 (plakophilin 4)
- PLEKHO2 (pleckstrin homology domain containing O2)
- POMT2 (protein O-mannosyltransferase 2)
- PRDM2 (PR/SET domain 2)
- PTPRE (protein tyrosine phosphatase receptor type E)
- PTPRR (protein tyrosine phosphatase receptor type R)
- PVT1 (Pvt1 oncogene)
- R3HCC1L (R3H domain and coiled-coil containing 1 like)
- RAB31 (RAB31, member RAS oncogene family)
- RARG (retinoic acid receptor gamma)
- RBMS2 (RNA binding motif single stranded interacting protein 2)
- RHOT2 (ras homolog family member T2)
- RNF122 (ring finger protein 122)
- RPL23AP32 (ribosomal protein L23a pseudogene 32)
- RPS14 (ribosomal protein S14)
- SCARB1 (scavenger receptor class B member 1)
- SEL1L (SEL1L adaptor subunit of SYVN1 ubiquitin ligase)
- SLC30A1 (solute carrier family 30 member 1)
- SLC30A5 (solute carrier family 30 member 5)
- SLC7A11 (solute carrier family 7 member 11)
- SND1-IT1 (SND1 intronic transcript 1)
- SPTAN1 (spectrin alpha, non-erythrocytic 1)
- SPTLC2 (serine palmitoyltransferase long chain base subunit 2)
- SREBF2 (sterol regulatory element binding transcription factor 2)
- SSX3 (SSX family member 3)
- ST3GAL4 (ST3 beta-galactoside alpha-2,3-sialyltransferase 4)
- STRN (striatin)
- SULT1A2 (sulfotransferase family 1A member 2)
- SYNGR1 (synaptogyrin 1)
- TEX261 (testis expressed 261)
- TM2D1 (TM2 domain containing 1)
- TXNRD3 (thioredoxin reductase 3)
- UBE3A (ubiquitin protein ligase E3A)
- WSB1 (WD repeat and SOCS box containing 1)
- YY1 (YY1 transcription factor)
- ZBTB1 (zinc finger and BTB domain containing 1)
- ZBTB20 (zinc finger and BTB domain containing 20)
- ZFP36L1 (ZFP36 like 1 zinc finger CCCH-type)
- ZFP64 (ZFP64 zinc finger protein)
- ZKSCAN5 (zinc finger with KRAB and SCAN domains 5)
- ZNF276 (zinc finger protein 276)
- ZNF277 (zinc finger protein 277)
- ZNF34 (zinc finger protein 34)

Decreased expression (100):
- ACVR2B (activin A receptor type 2B)
- ADAT1 (adenosine deaminase tRNA specific 1)
- ADRB2 (adrenoceptor beta 2)
- AEN (apoptosis enhancing nuclease)
- ALPK1 (alpha kinase 1)
- ANKRD36 (ankyrin repeat domain 36)
- AP4M1 (adaptor related protein complex 4 subunit mu 1)
- AURKB (aurora kinase B)
- BBS7 (Bardet-Biedl syndrome 7)
- BCL2L13 (BCL2 like 13)
- BCL9 (BCL9 transcription coactivator)
- C11orf71 (chromosome 11 open reading frame 71)
- CABYR (calcium binding tyrosine phosphorylation regulated)
- CBX7 (chromobox 7)
- CCNE2 (cyclin E2)
- CDH7 (cadherin 7)
- CDK5RAP2 (CDK5 regulatory subunit associated protein 2)
- CEMIP2 (cell migration inducing hyaluronidase 2)
- CIAO3 (cytosolic iron-sulfur assembly component 3)
- CLEC2B (C-type lectin domain family 2 member B)
- CYB5R1 (cytochrome b5 reductase 1)
- CYP20A1 (cytochrome P450 family 20 subfamily A member 1)
- DCAF17 (DDB1 and CUL4 associated factor 17)
- DDIT3 (DNA damage inducible transcript 3)
- DENND4B (DENN domain containing 4B)
- DEPDC1 (DEP domain containing 1)
- DIXDC1 (DIX domain containing 1)
- DSE (dermatan sulfate epimerase)
- DSN1 (DSN1 component of MIS12 kinetochore complex)
- EAF2 (ELL associated factor 2)
- EOGT (EGF domain specific O-linked N-acetylglucosamine transferase)
- F3 (coagulation factor III, tissue factor)
- GSDMD (gasdermin D)
- HPS6 (HPS6 biogenesis of lysosomal organelles complex 2 subunit 3)
- HTRA2 (HtrA serine peptidase 2)
- JMJD4 (jumonji domain containing 4)
- KIF11 (kinesin family member 11)
- KIF14 (kinesin family member 14)
- KIF20B (kinesin family member 20B)
- LINC00339 (long independently transcribed non-coding RNA 339)
- LY6G5C (lymphocyte antigen 6 family member G5C)
- MAD1L1 (mitotic arrest deficient 1 like 1)
- MCRS1 (microspherule protein 1)
- METTL1 (methyltransferase 1, tRNA methylguanosine)
- MINDY3 (MINDY lysine 48 deubiquitinase 3)
- MMACHC (metabolism of cobalamin associated C)
- MOCS3 (molybdenum cofactor synthesis 3)
- MPI (mannose phosphate isomerase)
- MPP3 (MAGUK p55 scaffold protein 3)
- MUTYH (mutY DNA glycosylase)
- NOTCH1 (notch receptor 1)
- ODF2 (outer dense fiber of sperm tails 2)
- PAGR1 (PAXIP1 associated glutamate rich protein 1)
- PAK3 (p21 (RAC1) activated kinase 3)
- PAQR3 (progestin and adipoQ receptor family member 3)
- PAQR4 (progestin and adipoQ receptor family member 4)
- PARN (poly(A)-specific ribonuclease)
- PHKG2 (phosphorylase kinase catalytic subunit gamma 2)
- PIMREG (PICALM interacting mitotic regulator)
- PKMYT1 (protein kinase, membrane associated tyrosine/threonine 1)
- POLR3C (RNA polymerase III subunit C)
- PRIM1 (DNA primase subunit 1)
- PRR3 (proline rich 3)
- PSRC1 (proline and serine rich coiled-coil 1)
- RABEP1 (rabaptin, RAB GTPase binding effector protein 1)
- RAD51AP1 (RAD51 associated protein 1)
- RBM15B (RNA binding motif protein 15B)
- RHBDF2 (rhomboid 5 homolog 2)
- RUNX1-IT1 (RUNX1 intronic transcript 1)
- SCARA3 (scavenger receptor class A member 3)
- SETBP1 (SET binding protein 1)
- SH3GL2 (SH3 domain containing GRB2 like 2, endophilin A1)
- SH3GLB2 (SH3 domain containing GRB2 like, endophilin B2)
- SLC1A5 (solute carrier family 1 member 5)
- SLC25A40 (solute carrier family 25 member 40)
- SLC26A2 (solute carrier family 26 member 2)
- SLC29A2 (solute carrier family 29 member 2)
- SLC2A10 (solute carrier family 2 member 10)
- SLC35A5 (solute carrier family 35 member A5)
- SLC38A10 (solute carrier family 38 member 10)
- SMAD7 (SMAD family member 7)
- SP140L (SP140 like nuclear body protein)
- SPC25 (SPC25 component of NDC80 kinetochore complex)
- SPOUT1 (SPOUT domain containing methyltransferase 1)
- STAG3L1 (STAG3 cohesin complex component like 1 (pseudogene))
- STX17 (syntaxin 17)
- TARS2 (threonyl-tRNA synthetase 2, mitochondrial)
- TEX30 (testis expressed 30)
- THEM6 (thioesterase superfamily member 6)
- TMEM185B (transmembrane protein 185B)
- TMEM209 (transmembrane protein 209)
- TRAPPC12 (trafficking protein particle complex subunit 12)
- TRAPPC14 (trafficking protein particle complex subunit 14)
- TSEN2 (tRNA splicing endonuclease subunit 2)
- WDR5B (WD repeat domain 5B)
- WDR76 (WD repeat domain 76)
- ZDHHC18 (zDHHC palmitoyltransferase 18)
- ZNF862 (zinc finger protein 862)
- ZSCAN16 (zinc finger and SCAN domain containing 16)
- ZXDC (ZXD family zinc finger C)
